# Ouabain (Octahydrate)_CFPAC-1

Organism: Homo sapiens
Source: Harmonizome dataset Tahoe Therapeutics Tahoe 100M Perturbation Atlas
Set type: drug perturbation
Association: gene-drug perturbation associations by differential expression of gene following drug perturbation
Measurement: gene expression by RNA-seq

Ouabain (Octahydrate) perturbation in CFPAC-1 cell line (Tahoe Therapeutics)

Increased expression (100):
- MCTP1 (multiple C2 and transmembrane domain containing 1)
- TSC22D2 (TSC22 domain family member 2)
- HIF1A (hypoxia inducible factor 1 subunit alpha)
- SPTBN1 (spectrin beta, non-erythrocytic 1)
- TXNIP (thioredoxin interacting protein)
- MT2A (metallothionein 2A)
- MCL1 (MCL1 apoptosis regulator, BCL2 family member)
- CCNL1 (cyclin L1)
- NRIP1 (nuclear receptor interacting protein 1)
- APLP2 (amyloid beta precursor like protein 2)
- BRD2 (bromodomain containing 2)
- ARHGAP26 (Rho GTPase activating protein 26)
- TFRC (transferrin receptor)
- ARRDC3 (arrestin domain containing 3)
- SFPQ (splicing factor proline and glutamine rich)
- CXCL8 (C-X-C motif chemokine ligand 8)
- TOP1 (DNA topoisomerase I)
- ABL2 (ABL proto-oncogene 2, non-receptor tyrosine kinase)
- DHX15 (DEAH-box helicase 15)
- SNAPC1 (small nuclear RNA activating complex polypeptide 1)
- CHD1 (chromodomain helicase DNA binding protein 1)
- GPHN (gephyrin)
- SMAD3 (SMAD family member 3)
- RBM25 (RNA binding motif protein 25)
- ADAM9 (ADAM metallopeptidase domain 9)
- NFKBIZ (NFKB inhibitor zeta)
- DCBLD2 (discoidin, CUB and LCCL domain containing 2)
- LUC7L3 (LUC7 like 3 pre-mRNA splicing factor)
- FNIP1 (folliculin interacting protein 1)
- GLS2 (glutaminase 2)
- WAC (WW domain containing adaptor with coiled-coil)
- ATP13A3 (ATPase 13A3)
- RBM39 (RNA binding motif protein 39)
- GPCPD1 (glycerophosphocholine phosphodiesterase 1)
- IFRD1 (interferon related developmental regulator 1)
- PTGS2 (prostaglandin-endoperoxide synthase 2)
- CD83 (CD83 molecule)
- MKI67 (marker of proliferation Ki-67)
- DSCAM (DS cell adhesion molecule)
- DDX5 (DEAD-box helicase 5)
- HSP90AB1 (heat shock protein 90 alpha family class B member 1)
- ARL5B (ARF like GTPase 5B)
- YTHDC1 (YTH N6-methyladenosine RNA binding protein C1)
- PUM2 (pumilio RNA binding family member 2)
- NUP58 (nucleoporin 58)
- G2E3 (G2/M-phase specific E3 ubiquitin protein ligase)
- NFKB1 (nuclear factor kappa B subunit 1)
- FOSL1 (FOS like 1, AP-1 transcription factor subunit)
- PPP1R15B (protein phosphatase 1 regulatory subunit 15B)
- SIK3 (SIK family kinase 3)
- CENPF (centromere protein F)
- MED13 (mediator complex subunit 13)
- ZC3H11A (zinc finger CCCH-type containing 11A)
- THBS1 (thrombospondin 1)
- ARIH1 (ariadne RBR E3 ubiquitin protein ligase 1)
- NAMPT (nicotinamide phosphoribosyltransferase)
- PCBP2 (poly(rC) binding protein 2)
- MATR3 (matrin 3)
- SON (SON DNA and RNA binding protein)
- KPNA4 (karyopherin subunit alpha 4)
- EP300 (EP300 lysine acetyltransferase)
- PEAK1 (pseudopodium enriched atypical kinase 1)
- MT1X (metallothionein 1X)
- PEG10 (paternally expressed 10)
- BIRC3 (baculoviral IAP repeat containing 3)
- TOP2A (DNA topoisomerase II alpha)
- RPS6KA5 (ribosomal protein S6 kinase A5)
- HIVEP2 (HIVEP zinc finger 2)
- EPB41L2 (erythrocyte membrane protein band 4.1 like 2)
- DHX36 (DEAH-box helicase 36)
- HNRNPC (heterogeneous nuclear ribonucleoprotein C)
- TIPARP (TCDD inducible poly(ADP-ribose) polymerase)
- KDM6A (lysine demethylase 6A)
- MBNL1 (muscleblind like splicing regulator 1)
- SIRT1 (sirtuin 1)
- SQSTM1 (sequestosome 1)
- NPM1 (nucleophosmin 1)
- NUP153 (nucleoporin 153)
- FOS (Fos proto-oncogene, AP-1 transcription factor subunit)
- PUM1 (pumilio RNA binding family member 1)
- BTAF1 (B-TFIID TATA-box binding protein associated factor 1)
- PTPN14 (protein tyrosine phosphatase non-receptor type 14)
- FXR1 (FMR1 autosomal homolog 1)
- CAPRIN2 (caprin family member 2)
- CEMIP2 (cell migration inducing hyaluronidase 2)
- BCLAF1 (BCL2 associated transcription factor 1)
- ATF3 (activating transcription factor 3)
- FUBP1 (far upstream element binding protein 1)
- PABPC1 (poly(A) binding protein cytoplasmic 1)
- CTNNB1 (catenin beta 1)
- MIS18BP1 (MIS18 binding protein 1)
- PHLDA1 (pleckstrin homology like domain family A member 1)
- PSME4 (proteasome activator subunit 4)
- TRA2B (transformer 2 beta homolog)
- CNOT1 (CCR4-NOT transcription complex subunit 1)
- ZEB1 (zinc finger E-box binding homeobox 1)
- LRPPRC (leucine rich pentatricopeptide repeat containing)
- TRIP12 (thyroid hormone receptor interactor 12)
- NXF1 (nuclear RNA export factor 1)
- RLF (RLF zinc finger)

Decreased expression (100):
- LAMB3 (laminin subunit beta 3)
- TMSB10 (thymosin beta 10)
- MMP7 (matrix metallopeptidase 7)
- IGFBP3 (insulin like growth factor binding protein 3)
- SYNE2 (spectrin repeat containing nuclear envelope protein 2)
- PTMA (prothymosin alpha)
- S100A6 (S100 calcium binding protein A6)
- SAMD4A (sterile alpha motif domain containing 4A)
- CP (ceruloplasmin)
- F3 (coagulation factor III, tissue factor)
- ERO1A (endoplasmic reticulum oxidoreductase 1 alpha)
- LMO7 (LIM domain 7)
- APOL1 (apolipoprotein L1)
- TANC2 (tetratricopeptide repeat, ankyrin repeat and coiled-coil containing 2)
- B2M (beta-2-microglobulin)
- KRT19 (keratin 19)
- MAML2 (mastermind like transcriptional coactivator 2)
- HLA-B (major histocompatibility complex, class I, B)
- IFI27 (interferon alpha inducible protein 27)
- TMSB4X (thymosin beta 4 X-linked)
- CD55 (CD55 molecule (Cromer blood group))
- LRRFIP1 (LRR binding FLII interacting protein 1)
- TPT1 (tumor protein, translationally-controlled 1)
- PGK1 (phosphoglycerate kinase 1)
- FNDC3B (fibronectin type III domain containing 3B)
- S100A10 (S100 calcium binding protein A10)
- EHBP1 (EH domain binding protein 1)
- SEMA3A (semaphorin 3A)
- AHNAK (AHNAK nucleoprotein)
- FUT8 (fucosyltransferase 8)
- DTNA (dystrobrevin alpha)
- HMGA1 (high mobility group AT-hook 1)
- TPM4 (tropomyosin 4)
- RAD51B (RAD51 paralog B)
- ISG15 (ISG15 ubiquitin like modifier)
- DSG2 (desmoglein 2)
- ANXA2 (annexin A2)
- AHNAK2 (AHNAK nucleoprotein 2)
- BCAT1 (branched chain amino acid transaminase 1)
- NPEPPS (aminopeptidase puromycin sensitive)
- BACE2 (beta-secretase 2)
- RRBP1 (ribosome binding protein 1)
- RPL23 (ribosomal protein L23)
- PATJ (PATJ crumbs cell polarity complex component)
- INPP4B (inositol polyphosphate-4-phosphatase type II B)
- FLNB (filamin B)
- ITGA2 (integrin subunit alpha 2)
- ACTG1 (actin gamma 1)
- FTL (ferritin light chain)
- MYO1E (myosin IE)
- VIM (vimentin)
- EFNA5 (ephrin A5)
- PITPNC1 (phosphatidylinositol transfer protein cytoplasmic 1)
- AKAP12 (A-kinase anchoring protein 12)
- ATP1B1 (ATPase Na+/K+ transporting subunit beta 1)
- ASPH (aspartate beta-hydroxylase)
- LAMC2 (laminin subunit gamma 2)
- AGAP1 (ArfGAP with GTPase domain, ankyrin repeat and PH domain 1)
- ENO1 (enolase 1)
- EIF1 (eukaryotic translation initiation factor 1)
- IFI6 (interferon alpha inducible protein 6)
- MACF1 (microtubule actin crosslinking factor 1)
- PLAT (plasminogen activator, tissue type)
- LAMA4 (laminin subunit alpha 4)
- RPS8 (ribosomal protein S8)
- CD2AP (CD2 associated protein)
- ZBTB20 (zinc finger and BTB domain containing 20)
- MEF2A (myocyte enhancer factor 2A)
- S100A11 (S100 calcium binding protein A11)
- ITGA6 (integrin subunit alpha 6)
- OSMR (oncostatin M receptor)
- NCKAP5 (NCK associated protein 5)
- CSTB (cystatin B)
- PKM (pyruvate kinase M1/2)
- RPLP1 (ribosomal protein lateral stalk subunit P1)
- PARP14 (poly(ADP-ribose) polymerase family member 14)
- UBE2H (ubiquitin conjugating enzyme E2 H)
- FTH1 (ferritin heavy chain 1)
- RPL19 (ribosomal protein L19)
- CALM2 (calmodulin 2)
- SCD (stearoyl-CoA desaturase)
- RAI14 (retinoic acid induced 14)
- IGF1R (insulin like growth factor 1 receptor)
- GFPT1 (glutamine--fructose-6-phosphate transaminase 1)
- DST (dystonin)
- ZMYND8 (zinc finger MYND-type containing 8)
- PDE4D (phosphodiesterase 4D)
- RNF213 (ring finger protein 213)
- GNB1 (G protein subunit beta 1)
- SP100 (SP100 nuclear body protein)
- HLA-A (major histocompatibility complex, class I, A)
- TBC1D22A (TBC1 domain family member 22A)
- TM4SF1 (transmembrane 4 L six family member 1)
- BMPR2 (bone morphogenetic protein receptor type 2)
- LPP (LIM domain containing preferred translocation partner in lipoma)
- PARD3 (par-3 family cell polarity regulator)
- HMGA2 (high mobility group AT-hook 2)
- RPL37A (ribosomal protein L37a)
- RPL35A (ribosomal protein L35a)
- BTBD9 (BTB domain containing 9)
